# Sulfadoxine-380 mg/kg in Corn Oil-Rat-Liver-0.25d

Organism: Rattus norvegicus
Source: Enrichr library DrugMatrix
Set type: genes differentially expressed in rat or human cells and tissues after a compound
Resource: https://ntp.niehs.nih.gov/drugmatrix/

Up-regulated or higher (309):
Acox2, Auh, Agt, Agxt2, Aif1, Ak3, Akr1c14, Alas1, Alcam, Ammecr1l, Ang, Ankrd46, Apoa2, Apoe, Arg1, Arl8b, As3mt, Asgr1, Atp5mc1, Atp5mc2, Atp5mf, Atp6v0b, Atp6v1h, Avpr1a, Babam2,
Bag1, Bcas2, Bri3, Bud31, C17h6orf62-ps1, C1h11orf58, C1qb, C1qc, C1s, C4bpa, C4bpb, C9, Ca3, Ca5a, Ccs, Cd302, Cdc50a, Cdip1, Cdk9, Cdo1, Cebpa, Cept1, Cfap20, Cfi, Chpt1,
Churc1, Cldn3, Clta, Cltc, Col18a1, Col4a1, Cox18, Cp, Cpq, Creg1, Csad, Cstb, Ctsd, Ctsh, Ctss, Cyp1a2, Cyp2c22, Cyp2c6, Cyp2e1, Cyp3a23-3a1, Cyp7a1, Dazap1, Degs1, Dhdds, Dhtkd1,
Dio1, Dmgdh, Dpp4, Dsp, Dstn, Dync1i2, Dynll2, Eci3, Ehhadh, Ei24, Emc2, Emc3, Enpp2, Epcam, Ephx1, Erlin1, Esd, F5, Fetub, Fkbp5, Fmo3, Fmo5, Ftcd, Fth1, G3bp2,
Gabarap, Gars1, Gch1, Gdf15, Gdi2, Gjb1, Glul, Glyatl2, Gsta2, Gstm1, Gsta3, Gtf2h5, Hacl1, Havcr1, Herpud1, Hmgcr, Hnrnpm, Hoga1, Hpn, Hprt1, Hsbp1, Hsd17b12, Hsd17b2, Hspa8, Hspb8, Iah1,
Ibsp, Icam1, Il1rap, Il6r, Isca2, Itih3, Itih4, Itpa, Ivns1abp, Klf15, Klf9, Pnp, Klkb1, Lamtor2, Lamtor4, Lgals8, LOC679725, Lrpap1, Ltap1, Lyplal1, Map2k5, Marchf6, Mat2b, Mdh2, Mfsd2a,
Mgp, Micos10, Mpnd, Mrfap1, Mrpl18, Mrps16, Mtarc2, Mtch2, Mtss1, Ndfip1, Ndufs2, Nifk, Nipsnap3a, Nit1, Nme2, Nr0b2, Nr1i2, Nudt21, Nudt4, Nupr1, Orm1, Os9, Osbpl9, Ostf1, P4hb,
Pabir1, Pacc1, Pah, Papolb, Pbld1, Pck1, Pcsk6, Pdcd6, Pdia3, Pdk2, Pdlim1, Perp, Pfdn5, Pfkfb1, Pgam1, Pgcka1, Pgk1, Pigr, Pigu, Plbd2, Plpbp, Pnpla2, Polg2, Pon1, Pon2,
Ppcs, Ppif, Proc, Prph, Psma1, Psma4, Psma5, Psma6, Psmb4, Psmb7, Psmc5, Psmd3, Psmd4, Psme4, Psmg1, Pts, Puf60, Pxmp2, Pxmp4, Rack1, Rad23b, Rapgef4, Rbbp7, Rbp1, Rcl1,
Rdh16, Reep6, Retreg1, Retsat, RGD1309362, RGD1561181, RGD1563521, RGD1564906, Rnase4, Rnaset2, Rnd2, Rnf128, Rnf139, Rpl10a, Rpl23, Rpl29, Rpl39, Rpl6, Rps11, Rps19, Rps3a, Rps8, Rpsa, Rrbp1, Sar1b,
Sc5d, Sdf2l1, Sdhd, Sds, Selenow, Sephs2, Serpina10, Serpina3c, Serpina3m, Slc25a33, Slc2a2, Slc37a4, Slc38a3, Slc4a4, Slc6a13, Snx2, Snx3, Sod1, Sorbs1, Srrm2, Srsf5, Stap2, Stmp1, Sult1a1, Sult1e1,
Sult2a1, Swi5, Tcp11l2, Tfrc, Timm8a1, Tmed7, Tmed9, Tmem183a, Tmem205, Tmem256, Tmem98, Tns1, Tp53i13, Tpt1, Trak1, Tsku, Txn1, Txndc15, Ubqln1, Ufsp2, Ugp2, UGT1A6, Uqcrh, Usp7, Vdac3,
Wbp1l, Wdr12, Xylb, Ybx3, Ywhah, Zeb1, Zfand6, Zfp354a

Down-regulated or lower (291):
Slc19a2, Tspan31, Zfx, Pmpca, Aldh3a2, Rpl32, Rab17, Dab2ip, Ddc, Rnf10, Adora3, Cpeb4, Rraga, S100b, Prdx1, Hsd17b6, Chst10, Slc22a7, Cyp2c11, Pgap6, Plpp3, Nsdhl, Cxxc5, Ldha, Ctsc,
G6pc1, Txnip, Fahd2a, Sdc2, Btf3, HSD3B, Zfp36l1, Arhgef19, Hmgcs1, Sert1, Vps29, Wfdc2, Hadhb, Nr1h4, Dnajc3, Irf9, Kcna2, Rbm8a, Bsg, Kynu, Insig2, Lman1, Lamp2, Cyp2a2, Amacr,
Dapk1, Plg, Anapc11, Ndufb8, Dnase1l3, Apoa5, Inhbe, Serpina3n, Tmem176a, Smad5, Cyp51, Comt, Dusp2, Acadvl, Ak2, Net1, Apcs, Sub1, Rxrg, Upb1, Ap2m1, Calm3, Rab11a, Dpagt1, C13h1orf115,
Kank1, Acaa2, RGD1565157, Gmppa, Manf, Pdia4, Cpt1a, Gckr, Acp2, Cyp3a18, Hadh, Hnrnpk, Shfl, Notch2, Rarres2, Ppa1, Tnf, Lrp1, Dpys, G0s2, Stat2, Id2, Otc, Msmo1, Acta2,
Cycs, Azgp1, Mrpl17, Acaa1b, C8b, Slc22a18, Mmp2, Tln2, Rps20, Dnpep, Slc16a1, Slc25a30, Mxd4, Sparc, Stt3b, Slc25a20, Vrk3, Tollip, Smap2, Echs1, Tbca, Fzd5, Cmbl, Sars1, Tnfsf12,
Oaf, Adh1c, Vdac2, Stac3, Gldc, Me1, Tmbim6, Anp32a, Ube2l6, Nipsnap1, Tspan12, Egfr, Scn4a, Adtrp, Mif, Cyp8b1, F10, Slco2b1, Hand1, RGD1565889, Rnf8, Khk, Hp, Hmga2, Fbp1,
Serpini2, Spp2, Prodh2, Nfe2l2, Lcat, Abcc6, Acly, Pemt, Tst, Acat1, Gnmt, Ugdh, Pttg1ip, Ndufb11, Vps51, Pgrmc2, Papss1, Rrp7a, Banf1, Kdelr2, Ndufv2, Uqcc2, Apoc1, Prdx4, Faap24,
Fbxw5, Rnls, Cib2, Kctd6, Id3, Adipor2, Pet100, Ndufb10, Tubb4b, Mocs1, Prkd3, Mvd, Fasn, Bckdhb, Tmem97, Rab38, Fads2, Shmt2, Vtn, Rps10, Nptxr, Cops9, Acsl1, Hhex, Trap1,
Cxcl12, Cideb, Psma2, Acadm, Tacr1, Clpx, Mrps5, Rdh11, Phb2, Psmb3, Hao2, Atp5f1a, Rai14, Mrpl15, Nrep, Tgm2, Ssna1, SULT1C1, Desi2, Ghdc, Lage3, Slc10a1, Helz2, Pld2, Mat1a,
Mpc1, Ndufs7, Sigmar1, Nedd8, Serp1, Cul3, Depp1, Pmvk, Fah, Acsl4, Atraid, Katnbl1, Cpb2, Osgin1, Cdh17, Apoo, Alb, Capn15, Fabp1, Cops4, Slpi, Tprg1l, Selenop, Spon2, Dlc1,
Mgat4b, Nr1h3, Popdc2, Adamts1, Lypla2, Fgb, Pecr, Sdhb, Fabp7, Znrf1, Tsc22d1, Tmem150a, Cyp2f4, Psme1, Glod5, Mgat3, Ugt2b15, Haao, Ier2, Etfb, Fcgrt, Serpind1, Apoa1, Alad, Use1,
Ldhal1, Hrg, Akr1d1, Gstt3, Abtb2, Thap3, Adhfe1, Crot, Mrpl42, Scp2, Hspa5, Asic3, Pnrc1, Mvk, Akr1a1, Serping1
